Organism: Homo sapiens
Source: Harmonizome dataset CMAP Signatures of Differentially Expressed Genes for Small Molecules
Set type: small molecule perturbation
Association: gene-small molecule associations by differential expression of gene following small molecule perturbation
Measurement: gene expression by microarray

Increased expression (97):
RUNX1, PRDM9, HECW1, RABGAP1, PTPN1, DES, ADAMTSL4, TP63, TCF12, PDGFD, LDB3, NR4A1, GNG13, RREB1, SIGLEC6, MYL10, LMNA, CADM3, TBC1D2, UPK1B, PTGIS, ITGAM, OGA, BAIAP3, ANK1,
MYCL, PDE8B, CUL3, MED18, XRCC2, SYDE1, NR3C1, PRKACG, KCNMA1, VCX2, OVOL2, F13B, CILP, AKT2, HBEGF, KRT17, THRB, PEG10, MTSS2, KCNJ4, RPS4Y1, FXYD5, RYR1, NEB, CTBP2,
PCNX1, NRG1, CAV2, GSK3A, LYVE1, CRYGC, ICAM1, HHLA1, DOP1B, ARPIN, DPF1, SCUBE3, PTCH2, STAC, DPF3, SLC11A1, RAD52, CAMK2B, ST20, DAPP1, IMPG2, SIRPB1, NME5, PRY, TG,
ERCC4, APOL6, MED25, PKNOX2, PIK3IP1, ZFP36L1, TNFRSF13B, EGFR, MAPRE3, ATN1, SLC7A8, RPLP2, ALOXE3, MTHFR, MTCL2, PLXNB3, GNAT2, EPM2A, UGT2B28, PARD6B, ZSWIM1, TBXA2R

Decreased expression (99):
- BFSP1 (beaded filament structural protein 1)
- MBNL3 (muscleblind like splicing regulator 3)
- SIX1 (SIX homeobox 1)
- ARMCX2 (armadillo repeat containing X-linked 2)
- FBXO31 (F-box protein 31)
- XDH (xanthine dehydrogenase)
- MBTPS2 (membrane bound transcription factor peptidase, site 2)
- FOXI1 (forkhead box I1)
- GPATCH2L (G-patch domain containing 2 like)
- TNIP1 (TNFAIP3 interacting protein 1)
- UPK3B (uroplakin 3B)
- HDAC4 (histone deacetylase 4)
- ZIC3 (Zic family zinc finger 3)
- SPON2 (spondin 2)
- ZNF365 (zinc finger protein 365)
- FKBP5 (FKBP prolyl isomerase 5)
- APOLD1 (apolipoprotein L domain containing 1)
- NT5DC3 (5'-nucleotidase domain containing 3)
- MVD (mevalonate diphosphate decarboxylase)
- SETD1A (SET domain containing 1A, histone lysine methyltransferase)
- SLC4A8 (solute carrier family 4 member 8)
- ZNF532 (zinc finger protein 532)
- BAHCC1 (BAH domain and coiled-coil containing 1)
- SLC22A4 (solute carrier family 22 member 4)
- ZBTB3 (zinc finger and BTB domain containing 3)
- PAIP2B (poly(A) binding protein interacting protein 2B)
- RBL1 (RB transcriptional corepressor like 1)
- STAG3L4 (STAG3 cohesin complex component like 4 (pseudogene))
- NXPH4 (neurexophilin 4)
- STX1A (syntaxin 1A)
- DHX35 (DEAH-box helicase 35)
- ITPKB (inositol-trisphosphate 3-kinase B)
- RNF39 (ring finger protein 39)
- KRT15 (keratin 15)
- AP1S1 (adaptor related protein complex 1 subunit sigma 1)
- GADD45G (growth arrest and DNA damage inducible gamma)
- ZNF324 (zinc finger protein 324)
- CRYBB2P1 (crystallin beta B2 pseudogene 1)
- NDE1 (nudE neurodevelopment protein 1)
- CDK5RAP2 (CDK5 regulatory subunit associated protein 2)
- PICK1 (protein interacting with PRKCA 1)
- GPR19 (G protein-coupled receptor 19)
- TLR2 (toll like receptor 2)
- HLA-J (major histocompatibility complex, class I, J (pseudogene))
- ZC3H3 (zinc finger CCCH-type containing 3)
- SLC8B1 (solute carrier family 8 member B1)
- POLL (DNA polymerase lambda)
- PODXL2 (podocalyxin like 2)
- DYRK3 (dual specificity tyrosine phosphorylation regulated kinase 3)
- IRF2BP1 (interferon regulatory factor 2 binding protein 1)
- GRB7 (growth factor receptor bound protein 7)
- H1-3 (H1.3 linker histone, cluster member)
- ARHGEF17 (Rho guanine nucleotide exchange factor 17)
- IMPDH1 (inosine monophosphate dehydrogenase 1)
- C6orf47 (chromosome 6 open reading frame 47)
- SLC9A8 (solute carrier family 9 member A8)
- OSMR (oncostatin M receptor)
- ODAD2 (outer dynein arm docking complex subunit 2)
- VPS50 (VPS50 subunit of EARP/GARPII complex)
- DNAL4 (dynein axonemal light chain 4)
- RPL13P5 (ribosomal protein L13 pseudogene 5)
- YIF1B (Yip1 interacting factor homolog B, membrane trafficking protein)
- KREMEN2 (kringle containing transmembrane protein 2)
- HIVEP3 (HIVEP zinc finger 3)
- FRK (fyn related Src family tyrosine kinase)
- CALCOCO1 (calcium binding and coiled-coil domain 1)
- NDUFAF7 (NADH:ubiquinone oxidoreductase complex assembly factor 7)
- EXD3 (exonuclease 3'-5' domain containing 3)
- A4GALT (alpha 1,4-galactosyltransferase (P1PK blood group))
- PLIN3 (perilipin 3)
- TEAD3 (TEA domain transcription factor 3)
- ZSCAN2 (zinc finger and SCAN domain containing 2)
- SCN1B (sodium voltage-gated channel beta subunit 1)
- ARID3B (AT-rich interaction domain 3B)
- RELB (RELB proto-oncogene, NF-kB subunit)
- ZW10 (zw10 kinetochore protein)
- NKX3-2 (NK3 homeobox 2)
- SLC27A6 (solute carrier family 27 member 6)
- FZD4 (frizzled class receptor 4)
- VIPR1 (vasoactive intestinal peptide receptor 1)
- FER (FER tyrosine kinase)
- SLC25A23 (solute carrier family 25 member 23)
- SLC46A3 (solute carrier family 46 member 3)
- LINC00597 (long independently transcribed non-coding RNA 597)
- OVOL1 (ovo like transcriptional repressor 1)
- KDM8 (lysine demethylase 8 (putative))
- C1orf105 (chromosome 1 open reading frame 105)
- DSCAM (DS cell adhesion molecule)
- CA5BP1 (carbonic anhydrase 5B pseudogene 1)
- SYBU (syntabulin)
- H2BC11 (H2B clustered histone 11)
- CCNO (cyclin O)
- GDAP2 (ganglioside induced differentiation associated protein 2)
- TRPC5 (transient receptor potential cation channel subfamily C member 5)
- CLBA1 (clathrin binding box of aftiphilin containing 1)
- MXD3 (MAX dimerization protein 3)
- ROBO3 (roundabout guidance receptor 3)
- TNS2 (tensin 2)
- RNASEL (ribonuclease L)

Set: nalbuphine-2225
